Set: OE-50-VB46_1uM
Species: Homo sapiens
Database: Harmonizome dataset NIBR DRUG-seq U2OS MoA Box Gene Expression Profiles
Description: Dose=1uM, 4-hydroxy7-(1-hydroxy-2-{2-[4-(4-phenyl-butoxy)-phenyl]-ethylamino}-ethyl)-3H-benzothiazol-2-one, beta2-Adrenoceptor Agonists targeting ADRB2 (Novartis, 9805095)
Link: https://pubchem.ncbi.nlm.nih.gov/compound/9805095
Set type: drug perturbation
Association: gene-drug perturbation associations by differential expression of gene following drug perturbation
Measurement: gene expression by RNA-seq

Increased expression (9):
FKBP1A, RPL37, RPL30, MYL6, CIB1, BEX2, RPL31, NDUFB10, RPL35

Decreased expression (11):
MAGEB2, CXCL14, CDC42EP3, WDR45, NGLY1, LETM2, PHKB, HELZ, FAR1, NBR1, DLAT
